# GSE130246 2 V 3 ENZALUTAMIDE HUMAN

Organism: Homo sapiens
Source: Enrichr library RummaGEO DrugPerturbations 2025
Set type: genes differentially expressed after treatment with a drug or compound
Resource: https://rummageo.com/

Up-regulated or higher (1311):
ABCA1, ABCA2, ABCB11, ABCC5, ABCC8, ABCG1, ABHD10, ABHD15, ABHD18, ABR, ACAA2, ACADVL, ACKR3, ACSF2, ACSL1, ACSL4, ADAM11, ADAM12, ADAM15, ADAM22, ADAM23, ADAMTSL3, ADCY1, ADCY7, ADCY9,
ADD3, ADGRB2, ADGRG6, ADGRL1, ADGRL2, ADGRV1, ADNP, AFAP1L2, AFDN, AGA, AGL, AGO4, AGPAT2, AGRN, AGXT, AHCYL1, AHNAK2, AHR, AIDA, AK3, ALCAM, ALDH2, ALDH3A2, ALG10B, ALX4,
AMACR, AMOT, AMOTL1, ANK3, ANKRD16, ANKRD36, ANKRD44, ANKRD50, ANKRD62, ANKS1B, ANP32E, ANTXR1, ANXA6, ANXA9, APBA1, APBB2, APCDD1, APH1B, APLP1, APOM, APP, AREG, ARGLU1, ARHGAP20, ARHGAP29,
ARHGAP32, ARHGAP35, ARHGAP44, ARHGAP5, ARHGEF17, ARHGEF2, ARHGEF3, ARID1B, ARL13B, ARL6IP1, ARL6IP5, ARNT2, ARRDC3, ARVCF, ASAP2, ASIC1, ASMTL, ASPH, ASPNAT, ASS1, ASXL1, ASXL2, ATG16L2, ATG3, ATP11A,
ATP13A2, ATP1B1, ATP1B2, ATP2B1, ATP2B4, ATP6V1E1, ATP8A1, ATRNL1, ATRX, ATXN1, ATXN7, ATXN7L1, ATXN7L3B, AUTS2, B4GALNT3, BAD, BAHCC1, BAMBI, BARD1, BBS2, BCAM, BCHE, BCL2L11, BCL6, BCL9L,
BCOR, BCORL1, BCR, BEND7, BHLHE41, BID, BLTP1, BMAL2, BMERB1, BMF, BMP5, BOK, BPTF, BRD3OS, BRWD3, BTAF1, BTBD8, BTN2A2, C12orf75, C14orf132, C1D, C1QL4, C1QTNF3, C1QTNF6, C1R,
CA12, CA3, CA8, CACHD1, CACNA2D2, CADM1, CALM2, CAMK1D, CAMK2N1, CAPN1, CAPRIN2, CAPZA2, CASK, CASZ1, CBLN2, CBX5, CBX6, CBX8, CCDC14, CCDC169-SOHLH2, CCDC59, CCDC69, CCDC80, CCDC82, CCDC92,
CCDC9B, CCL3L1, CCN3, CCNG2, CCNI, CCNL1, CCNO, CD200, CD24, CD2BP2, CD55, CD63, CD82, CD99L2, CDC42EP4, CDCA7L, CDH24, CDH26, CDK16, CDK18, CDK8, CDON, CDR2L, CELSR1, CELSR2,
CELSR3, CENPF, CEP290, CERK, CERS4, CFAP91, CFH, CHD4, CHD6, CHEK2, CHPT1, CHST15, CHST2, CIMAP1B, CIROZ, CITED2, CLASP1, CLCA2, CLDN4, CLIP2, CLK3, CLK4, CLSTN1, CLSTN3, CLU,
CLYBL, CNGA1, CNKSR3, CNNM2, COBL, COL16A1, COL18A1, COL27A1, COL5A2, COL6A2, COLEC11, COLEC12, COX6C, CPAMD8, CPE, CPEB4, CPNE3, CRACD, CRAT, CREBZF, CRIM1, CRIP2, CRTC3, CSMD1, CSRNP2,
CSTPP1, CTBP1, CTBS, CTIF, CTSF, CTSH, CTTNBP2NL, CTXN1, CUEDC1, CUX1, CXXC5, CYB561A3, CYFIP2, CYRIA, CYSTM1, CYTH3, DAB2IP, DACH1, DAPK1, DAPK2, DBN1, DCAF10, DCAKD, DCC, DCUN1D4,
DDAH1, DDAH2, DDC, DDHD2, DDIT3, DDR1, DDX1, DDX5, DEGS2, DENND11, DENND1B, DENND2B, DEPTOR, DGKH, DHDDS, DHRS13, DIAPH2, DIDO1, DIPK1A, DIPK2B, DIXDC1, DLG1, DMRTA1, DNAAF3, DNAAF9,
DNAJC4, DNM3, DNMT3A, DOCK10, DOCK9, DOK6, DOP1B, DPY19L1, DPYSL2, DPYSL5, DRAM2, DSEL, DSPP, DST, DTX4, DUSP16, DUSP5, DYNC1H1, DYNC2H1, DYNLT1, DYRK1B, DYRK3, EEIG1, EEIG2, EEPD1,
EFNA3, EGFL7, EGLN3, EHBP1L1, EIF1B, EIF2AK1, EIF4A2, EIF4E3, EIF4ENIF1, ELF3, ELFN2, ELOVL4, ELOVL6, EML4, EML5, EMX1, ENC1, ENO2, ENO3, ENPP1, ENPP4, ENPP5, ENTREP2, EP300, EPAS1,
EPB41L2, EPB41L4A, EPHA1, EPHA6, EPHB3, EPHX1, EPPK1, ERBB2, ERBIN, ERO1B, ESPN, ESRP1, ETFB, EVC, EXOC4, EXPH5, EXT1, F2R, F8, FADS2, FAM110C, FAM161B, FAM168A, FAM171A1, FAM171A2,
FAM174A, FAM184B, FAM217B, FAM234B, FARP1, FASN, FBF1, FBXL7, FBXO2, FBXO9, FCHSD2, FERMT2, FFAR2, FGD1, FGF13, FGFR2, FIGNL1, FIP1L1, FKBP1A, FKBP9, FKTN, FLNB, FLOT2, FLRT2, FLT3,
FMNL3, FN1, FNDC3B, FOLH1, FOXA1, FOXN3, FRAS1, FRY, FSD1L, FTL, FTO, FUT8, FXR1, FYN, FZD6, FZD9, FZR1, GABARAPL1, GABBR1, GABRA3, GALNT10, GALNT3, GAREM1, GARNL3, GAS6,
GASK1B, GATA6, GATAD2B, GBE1, GC, GCA, GCG, GDAP1, GDE1, GDI1, GDPD5, GFPT2, GGH, GLB1, GLCE, GLG1, GLI2, GLIS2, GLUL, GLYAT, GM2A, GNAI1, GNAI2, GNAL, GNAS,
GNAZ, GNB1, GNG4, GNG5, GNG7, GNPTAB, GOLGA6L9, GOLIM4, GOLM2, GOLPH3L, GPATCH2, GPC1, GPC3, GPC4, GPR137B, GPR160, GPR63, GPRC5C, GPSM2, GRAMD1A, GRAMD4, GRB10, GRB14, GREB1L, GRHL1,
GRIK5, GRN, GSK3B, GSN, GSTK1, GSTM3, GTF2I, GTF2IRD1, GXYLT2, H3-3B, H6PD, HADH, HBEGF, HDAC11, HDGFL3, HDHD2, HECTD4, HEG1, HEPACAM, HEPACAM2, HERC1, HERC2, HIBADH, HIVEP2, HIVEP3,
HLA-A, HLA-B, HLA-C, HLA-DQB2, HLA-DRA, HLA-E, HLTF, HMGA1, HMGCS2, HNF4G, HOGA1, HOMEZ, HOXB13, HOXC12, HOXC13, HOXC9, HS2ST1, HS3ST1, HS6ST2, HS6ST3, HSDL2, HSPA4L, HSPG2, HTR6, HTRA1,
IDH2, IDS, IER5L, IFNGR2, IFT80, IFT81, IGF2R, IGFBP5, IGIP, IGSF3, IL17RD, IL1RN, INHBB, INKA2, INPP5A, INSIG2, INSR, INTS8, IP6K2, IQCJ-SCHIP1, IQCN, IQGAP1, IRF2BP2, IRF2BPL, IRF6,
IRX3, ITGA2, ITGA3, ITGA5, ITGB1, ITGB5, ITM2C, ITPR1, ITPR2, ITPR3, ITPRID2, IVNS1ABP, JADE1, JAK2, JAKMIP1, JUP, KALRN, KANK1, KAT6B, KCNG1, KCNH3, KCNIP3, KCNJ11, KCNJ12, KCNJ3,
KCNQ1, KCNQ5, KCTD1, KCTD17, KDM4A, KDM5B, KDM6A, KDM6B, KIAA0319L, KIAA1549, KIF16B, KIF1A, KIF20B, KIF3C, KIF5B, KIF5C, KIRREL1, KITLG, KLF13, KLHL1, KLHL24, KMT2A, KMT2C, KMT2D, KRCC1,
KREMEN1, KRTAP5-1, KSR2, LAMA4, LAMA5, LAMB1, LAPTM4B, LARGE1, LARP6, LASP1, LEF1, LFNG, LGALS8, LGI2, LGMN, LGR4, LHPP, LIN7A, LIN7C, LLGL2, LMNB2, LMX1B, LNX2, LPCAT1, LPCAT3,
LPCAT4, LPP, LRATD1, LRBA, LRP10, LRP12, LRP5, LRP6, LRRC31, LRRC75A, LRRN1, LSM11, LSM14B, LTA4H, LTBP1, LTBP3, LUC7L3, LUZP2, LYN, LYPD6, LYST, MAB21L4, MACF1, MACIR, MACROD1,
MAGED1, MAGI3, MAMLD1, MAN1A1, MAN1A2, MAN2B1, MANBA, MANEA, MAP2K6, MAP3K8, MAPK10, MAPKAPK2, MAPKAPK3, MAPT, MARCKSL1, MARK1, MARK4, MARVELD2, MAST3, MAST4, MATCAP2, MBNL2, MCC, MCF2L, MCIDAS,
MCTP1, MDN1, MECOM, MECP2, MED12, MED12L, MED13, MED14, METAP1, METRN, MEX3A, MEX3C, MFSD6, MGMT, MIA3, MICAL2, MICU2, MIDN, MIER1, MIPEP, MKI67, MKNK2, MLF1, MLF2, MLLT6,
MMD, MMP12, MMP16, MMP24OS, MOB3B, MOB3C, MORC3, MPG, MRTFB, MSI2, MSL1, MSRB2, MTCL2, MVP, MXI1, MYADM, MYBL1, MYCBP2, MYEF2, MYH10, MYH14, MYH9, MYLK, MYNN, MYO10,
MYO18A, MYO5B, MYRIP, N4BP3, NAALAD2, NAB1, NADK2, NAIP, NANOS1, NAPEPLD, NATD1, NAV1, NBAS, NBPF10, NCAM2, NCKAP5L, NCMAP, NCOA3, NCOA6, NCOA7, NDUFB4, NDUFS1, NEBL, NECTIN2, NECTIN3,
NEDD9, NEMF, NEURL1B, NF1, NFAT5, NFIA, NFIX, NHLRC1, NHS, NHSL3, NINL, NIPAL1, NIPSNAP1, NIPSNAP3A, NKD1, NKD2, NKX6-1, NLGN2, NLRX1, NMNAT2, NMNAT3, NOL4L, NOTCH2, NOTCH3, NOVA1,
NPC2, NPRL3, NPTN, NPTXR, NR1D2, NR2F1, NR3C1, NREP, NRXN1, NSD1, NUAK1, NUCB2, NUDT4, NUP210, NUP43, NXN, OAF, OAZ2, OBSCN, OCLN, ODF2L, OGA, OGFRL1, OPN3, ORAI2,
ORMDL3, OSR2, OTUD1, OVOL1, P2RY1, P3H2, PABPC5, PADI2, PAFAH1B1, PAG1, PAIP1, PAN3, PANK1, PAPSS1, PARD3B, PARP8, PATJ, PATZ1, PBX1, PBXIP1, PCBD2, PCCA, PCDH11X, PCDH7, PCDHB11,
PCED1A, PCGF2, PCMTD1, PCMTD2, PCSK6, PDE10A, PDE1A, PDE4D, PDE6D, PDGFA, PDGFB, PDZD4, PEBP4, PEDS1, PEG10, PELI2, PEX7, PFN2, PGM2L1, PGM5, PGRMC2, PHC1, PHF12, PHF21A, PHF3,
PHLDB1, PHYH, PIGT, PIGU, PIGZ, PIK3C2B, PIK3CA, PIK3IP1, PIK3R3, PINK1, PIP5K1B, PITPNM1, PITX1, PKD1, PKIA, PKIB, PKIG, PKN1, PKNOX2, PKP4, PLA2G2A, PLCB4, PLCH1, PLD2, PLEKHA2,
PLEKHB1, PLEKHD1, PLEKHH1, PLGRKT, PLPP2, PLPP6, PLPPR1, PLS1, PLXDC2, PLXNA2, PLXNA3, PLXNB1, PM20D1, PMEL, PMS2, PNISR, POMT1, PON2, PORCN, POU2AF3, PPA2, PPARD, PPFIA2, PPM1L, PPP1R14C,
PPP1R16A, PPP1R26, PPP1R3D, PPP2R5A, PRAC1, PRAC2, PRAME, PRC1, PRDX5, PREX1, PRKCSH, PRKD1, PRKG2, PROM2, PRPF8, PRR15L, PRR36, PRRC2A, PRRC2B, PRRC2C, PRSS16, PRSS8, PSIP1, PSME1, PTBP2,
PTEN, PTGER3, PTGFRN, PTGR3, PTK2, PTK7, PTMS, PTP4A3, PTPN13, PTPN14, PTPN4, PTPRA, PTPRC, PTPRF, PTPRG, PTPRK, PTPRS, PURA, PXDN, PXMP2, PYGL, QSER1, QSOX1, R3HDM2, RAB11FIP2,
RAB11FIP4, RAB30, RAB3GAP2, RAB6A, RAB6B, RAI14, RALB, RALGPS1, RALGPS2, RAP2B, RAPGEF5, RAPH1, RARA, RASA4, RASAL2, RASSF3, RASSF8, RAVER2, RBFOX2, RBM25, RBM39, RBMS3, RBP5, RBPMS, RCAN3,
RDH10, RDH11, RDX, REEP1, REEP3, RELCH, RELN, REPIN1, REPS2, REV3L, RFLNB, RFX3, RHOB, RHPN1, RIMS3, RIMS4, RND3, RNF103, RNF130, RNF145, RNF182, RNF19A, RNF208, RNF213, RNF43,
ROBO1, ROCK1, RPS6KA6, RSF1, RSRC2, RTN4R, RTN4RL1, RWDD2B, SACS, SAMD12, SAMD13, SATB2, SBF2, SBK1, SCAI, SCAPER, SCARA3, SCD5, SCNN1A, SCO2, SDC2, SDC3, SDC4, SDK2, SDR39U1,
SELENBP1, SEMA3F, SEMA4B, SEMA4C, SEMA6A, SEMA6B, SEPSECS, SEPTIN3, SEPTIN6, SESN3, SESTD1, SETBP1, SETD5, SFTPA2, SGMS1, SGPL1, SH3BP5, SH3BP5L, SH3KBP1, SH3PXD2B, SH3RF1, SH3RF3, SHTN1, SIAE, SIDT2,
SIK2, SIPA1L1, SIRPA, SIRT3, SIX1, SLC12A2, SLC16A2, SLC16A9, SLC17A4, SLC1A1, SLC22A23, SLC22A3, SLC22A31, SLC25A24, SLC25A29, SLC25A36, SLC30A3, SLC30A4, SLC35F3, SLC37A3, SLC38A10, SLC38A6, SLC38A9, SLC39A11, SLC39A13,
SLC41A2, SLC44A1, SLC44A3, SLC44A4, SLC4A2, SLC4A8, SLC6A11, SLC6A20, SLC6A6, SLC7A2, SLC7A5, SLC9A1, SLC9A7, SLC9D1, SLCO5A1, SLFN5, SLITRK3, SLITRK5, SLTM, SMAD3, SMARCD3, SMYD3, SNAP47, SNRK, SNTB2,
SNX24, SOCS6, SORBS1, SORBS3, SORL1, SOWAHB, SOX4, SOX9, SPART, SPATA6, SPDYE2B, SPEG, SPIN3, SPINT2, SPRY1, SPTAN1, SPTLC3, SRCIN1, SREK1, SRGAP2, SRMS, SRPX, SSBP2, SSBP3, ST3GAL1,
ST3GAL3, ST6GALNAC4, ST6GALNAC6, STAP2, STAU2, STEAP2, STIM1, STK24, STK38L, STON1, STOX1, STRBP, STXBP1, STXBP5L, STXBP6, SUN1, SUSD4, SUSD6, SVIL, SYN3, SYNE2, SYNGR1, SYNGR3, SYNM, TANC2,
TAPBP, TAPT1, TARBP1, TBC1D5, TEAD1, TEAD2, TECR, TENM2, TENT5C, TET2, TFF3, TGFA, TGIF1, TGM3, THRA, TIA1, TIAM2, TIMP2, TJP3, TLCD4, TLE1, TLE3, TLE5, TLL1, TLN2,
TM7SF2, TMEM106B, TMEM106C, TMEM123, TMEM131L, TMEM132A, TMEM135, TMEM144, TMEM170B, TMEM181, TMEM229B, TMEM38B, TMEM59, TMEM59L, TMEM63B, TMEM63C, TMEM65, TMEM68, TMEM8B, TMSB10, TMTC3, TNFRSF10D, TNFRSF12A, TNFRSF19, TNFRSF21,
TNFSF15, TNIK, TNRC6B, TNS1, TNS2, TOB1, TOX3, TP53I11, TP53I13, TP53INP1, TPPP, TRAF4, TRAK2, TRDN, TRIQK, TRPS1, TSC22D3, TSHZ3, TSPAN12, TSPAN3, TSPAN5, TSPAN7, TSPAN9, TSTD1, TTC28,
TTC3, TTC6, TTPA, TTYH3, TUBA4A, TUBB4A, TUG1, TULP4, TXNIP, UACA, UBE2H, UBP1, UBR4, UBR5, UGT2B10, UGT2B15, UGT2B17, UGT8, UPK3BL1, USP11, USP15, USP54, USP9X, VANGL2, VASH1,
VAV3, VIM, VOPP1, VPS13B, VPS37D, VPS54, VPS8, VTA1, VWA2, VWDE, WASL, WBP1, WDFY3, WDR31, WDR6, WDTC1, WIPF2, WLS, WNK3, WNT4, WNT5A, WNT9A, YAP1, YPEL1, ZBBX,
ZBTB18, ZBTB4, ZBTB7B, ZC2HC1A, ZC3H6, ZCCHC14, ZCCHC24, ZDHHC13, ZDHHC2, ZFHX2, ZFHX4, ZFP14, ZFP36L1, ZFTA, ZIC2, ZIC5, ZIM3, ZKSCAN1, ZMAT1, ZMYND11, ZNF184, ZNF217, ZNF24, ZNF280D, ZNF318,
ZNF385A, ZNF445, ZNF462, ZNF467, ZNF503, ZNF609, ZNF629, ZNF652, ZNF704, ZNF862, ZSCAN30

Down-regulated or lower (1652):
RPS5, MPP2, DHRS2, CRISP3, SPRYD7, KPNB1, SREBF2, EPN2, ATP1B3, SF3B5, PUS1, LAS1L, PARPBP, CES2, TBL2, PCYT1A, ABHD2, HOOK2, LTAP1, CCNYL1, AATF, ARHGAP1, ZNF385B, FCF1, RBMXL1,
ZNF587B, BTN3A3, YKT6, LSG1, GNPNAT1, RER1, SPARC, PTGES3, HPGD, SLAIN2, FGFR3, JMJD8, UBR7, KPNA2, WDR36, ADPRS, UTP11, MYH15, APRT, MTHFD1L, ATAD3B, FAU, PLAA, NAA20, PNKD,
RASEF, PSMC2, PRELID1, NAAA, AKR1D1, TPD52, ELMO2, EIF4G1, CDCA2, TAX1BP3, RPL11, GRID1, KDM4B, ZNF551, MYO1E, CD47, DLAT, L3MBTL3, COX18, SMC3, ABHD11, HACD2, UBE2E1, IQGAP2, UFC1,
RNASEH2A, UQCC2, NSUN2, ZNF384, FBL, TMPPE, BMPR1B, DNAH8, DUSP9, DMAP1, ZDHHC23, SERP1, RHNO1, FAM135A, SIVA1, INTS7, FRK, CKAP4, TRIM26, CDV3, GPX1, SDR9C7, CKMT1B, PUM3, HSD17B4,
ZNF320, RWDD1, PPP4R3A, WTAP, RAP1GAP2, NOB1, UBE2L3, ID3, CCDC51, SYNCRIP, DAPL1, MRPS34, COPS2, NAA15, TYW1, TPM1, H2AC6, PTRH1, FARSA, TKT, DDX56, TMEM154, G3BP2, GALNT15, IFT56,
NDUFAF2, PALS2, THUMPD1, NBPF1, STK40, SEC14L3, NOL7, ZNF512B, PRDM1, MTDH, MCCC2, SDF2L1, RAD18, METTL8, SFTPA2, AK2, HIRIP3, CD2AP, WDR77, ACAA1, CDC123, BRIX1, CPSF3, CAMKK2, TMEM79,
UBE2I, POLR2D, UTP25, ZNF728, SETD6, NAT10, PDLIM5, ZBTB2, EPHA5, SERINC5, CCDC86, SLC30A6, NDFIP2, TNS3, TSPAN1, ABHD5, NUP58, CNN2, AADAT, SEL1L3, YWHAZ, EIF3H, POLR2G, CRYZL1, KLHL29,
PITHD1, LBR, LARP4, OR5B2, NME2, PRKCH, DDX49, SLC5A6, HDAC3, ZPR1, TCOF1, ZNF239, HMGCS1, FARSB, DDX39A, ALPK3, DYNLL2, SLC15A2, RPL36, SLC31A1, AGR2, OCIAD1, NDUFA6, CLPTM1L, NUDC,
ZHX1, EIF5B, RAB4A, SERF2, CREB3L2, FERMT1, ST20-MTHFS, H3C7, UBE4A, RPN2, SURF4, MRPS7, RCAN1, SLC25A10, FBXW2, CIAO3, UHRF1, DHX33, URB2, FAM111B, EEF2K, PABPC1, PABPC1L, SYNJ1, ZDHHC20,
PPM1G, RPS3, UBE2T, VDAC3, SMARCA5, EDA, RCC1, PARP1, PGAM5, IL1R1, SET, NPM1, EPHX2, CSE1L, STS, SENP2, ACACA, PRRC1, BHLHA15, H2BC12, DHCR7, SMYD4, DNTTIP2, TWNK, ARHGEF26,
TBC1D14, WSB1, ISG20L2, RCN1, BICD2, STYXL2, VPS26B, LDHB, NUDT16, GMPPA, CASP8, IDI1, PIAS1, ARF6, RPS28, BRCC3, ADAP2, OGFOD1, TUBG1, IFNAR1, ADPGK, PLA2G4F, STK39, SND1, BBS4,
HJURP, EGFR, CISD1, GRK2, CCNH, AASDHPPT, ATP5MG, FGD4, PPIF, KIF21A, RLIM, RAB3B, DIAPH1, SLC16A6, HAT1, FRMD8, PPP1CA, NVL, RPL18A, MYO1B, SSRP1, REEP5, GABRB3, RAD54B, UBB,
SPCS2, LEO1, STT3A, CAPNS1, SEC24B, SPECC1L, SCO1, PPAN-P2RY11, TMEM222, SCGB1D1, UBE3C, RNF41, C8orf76, SSB, ELOVL1, CCT4, MTOR, SEC13, SEC24A, FBXO28, DTYMK, SAAL1, RBL1, EIF2S2, FDFT1,
PSMA2, FOXD4, TADA3, FAM8A1, GCFC2, CDC6, DEK, NHP2, RPLP2, SRP68, LRCH1, PHAX, PANK2, MRPS2, OAS3, SPIN4, OTULINL, ALDH18A1, FHDC1, ST6GALNAC1, SLC25A25, GID8, AGO2, PGM2, DDX51,
RPL7L1, UBA52, BRCA1, TIMM22, IGF1, GRWD1, CYB5B, MRRF, PYURF, ECPAS, DSN1, NFRKB, NHERF2, SLC2A3, TMX4, COX14, C1QBP, HNRNPM, FOXRED1, DDX23, NME6, MAD2L1, MAPRE1, DDOST, AKAP1,
CHRNA2, CDCA5, GK5, GNB2, TMEM167A, TAB3, CSNK2B, EXOSC9, PPY, DDIAS, SNAI2, C2orf76, SLC25A5, ADAM7, LONP1, SASH1, PSMC4, DOHH, AAK1, SRFBP1, NOL11, SLC19A1, SLC39A6, TNFRSF10B, PRDX4,
MCM4, ATP13A3, SLC1A5, SELENOP, AOPEP, UBE2G2, PHF5A, KARS1, EI24, RPS2, CHD7, AOC2, USP7, LSM6, PTCH1, NEK4, DDX55, SETD3, MCMBP, SLC29A2, IRS2, CLTA, SMARCD2, TRIM14, C12orf57,
FTSJ3, TAOK3, HERC3, NCAPH2, IFT57, NCOR1, PKP1, MALT1, ENTR1, KXD1, GREB1, CADPS2, SRMS, NRDC, PSMC3, ORMDL2, ZNF367, CARS1, SLC35B4, EPB41L4B, TOE1, UMPS, PITRM1, EIF2B1, VPS72,
DENR, GFPT1, NFKBIA, C9orf78, KCNMA1, WBP11, SLC25A13, GDI2, PPA1, MT1X, VARS1, HAUS7, RPS4X, MEST, MANEAL, SMPD4, LRIF1, CYB561D2, PKP3, MFHAS1, WDR74, ELP5, ASDURF, ZNF589, KANSL1L,
SLC37A4, CNTNAP2, PSMG1, CCDC90B, FXN, FDPS, SRPRB, ZNF350, TOMM5, POLR3K, MRM2, ERH, CPEB3, EFCAB12, COPS3, WDFY2, ARF1, LRRFIP1, NAMPT, FAM177A1, GRHL2, MRO, MTHFD1, EIF3M, WDR43,
IL6R, LRATD2, TUBA1C, TIMCC, GARS1, CANX, CRYBG1, AUP1, MPV17L2, PSMB5, SEC63, ACTR3, DGCR8, GPATCH4, DCP2, LRIG3, PRKAR2A, GNMT, AGPAT5, EIF4EBP1, MCM8, PIGS, USP32, DDX3X, ASNS,
TRPM8, FKBP11, ZBTB16, GRK6, ANKH, DBI, SMCO4, LETM1, PRPF4, MNT, ECI2, CCDC124, PPP1R15B, TRIM3, CSNK1A1, PDP2, STXBP5, MOCOS, EML1, FAM53C, TYMS, YTHDC2, ZNF146, PWP2, NUDT8,
CLN6, TIMM13, ARHGAP26, CERT1, RIOK1, PRPF19, PLPP5, CHEK1, MRPL20, GOLT1B, MCM7, DCXR, ILF2, RCHY1, LRRC47, COQ4, NDUFS8, MTMR2, NDUFB9, SARAF, SHMT1, ATP6V0E1, VCP, EIF3F, BCAP31,
ERN1, HEBP2, TMEM268, SLC35G1, RARS1, LDLRAD3, TBC1D30, NDUFS2, PPM1F, MTERF4, SCYL1, PPRC1, RAB5IF, SAPCD2, GLRX3, PLK1, TSKU, COMT, QRSL1, GHR, ATP10A, PTMA, POLE3, CCT5, DEFB132,
ZNF561, TIMM50, SORBS2, RAN, MGLL, STARD7, ENDOD1, ZNF850, SEC24C, CHRAC1, C9orf152, TRIR, MPZL1, BMPR1A, NAA10, SLC19A2, C16orf54, SPCS3, YBX3, DLGAP3, SCOC, MYDGF, RPS24, MCCC1, CCT2,
FASTKD1, NOL9, ATOX1, WDR82, MTG1, RAB3D, ZNF598, MRPL41, TMED2, OSBPL8, ARPC4-TTLL3, PPIB, BUD23, PSMA3, ZNF681, DNAAF5, BAZ1A, ORC5, COBLL1, RREB1, SOAT1, TRPM2, RIPOR2, SLC45A3, DDX39B,
MCM10, CCT8, PNPT1, HMGCR, MYO5C, SLC25A22, SMG8, CDC42SE1, FUS, PTRHD1, BCS1L, HGD, NIP7, PSMB1, TSR1, LRRC59, MRFAP1, JMJD4, CTTN, PPT1, GPX4, FECH, MEAF6, NTMT1, NUDT15,
NXPE3, PSD3, OSTC, ERGIC2, PFDN2, TONSL, PRMT5, ITPA, E2F8, PNMA1, ESCO2, PIP4P1, PPID, YARS1, GUCY1A1, STX2, IPPK, SEC61B, CEP43, MBTPS1, AHSA1, CANT1, XYLB, WNT7B, AFF3,
DYNC1LI1, NUP188, ELOVL7, SPON2, GART, POLA1, RBM3, CTR9, LMAN1, TEX2, CROT, RAD23A, CIAO2A, UBE2E2, EIF2AK4, IDH1, NKX3-1, ZNF622, PARK7, RRP12, EEA1, NOL6, SLPI, PDXDC1, AP2S1,
PTPN1, AZGP1, HDLBP, DNAJC9, ARIH2, COASY, TGFBRAP1, SLC10A3, MRPL37, CCP110, PDIA4, HARS1, DEGS1, CRCP, TIMM23, UCK2, TIMM8A, TOR1AIP2, PTRH2, CFLAR, ANKRD28, BEND4, PYDC1, PSMB4, SETD7,
WDR3, GPC6, RPS16, TRIM49D2, ADPRM, MRPS24, ADRM1, B4GALT1, SLC3A2, GOSR2, DKC1, RAMAC, ASL, LTF, SON, NOP9, WRAP53, SCARB1, BOP1, ADSL, RPL23A, NOP58, LPAR3, BOLA3, SSR4,
DEPDC1, ZNF714, PSMD12, SYT4, CNKSR2, OTULIN, ANXA7, EIF5AL1, ZNF772, HNRNPF, EPRS1, ALOX15, PIP5K1A, PSMG3, GYG1, NLE1, GOLPH3, BMS1, SNRPA1, SH3D19, SAR1B, NDN, ZMYND19, PDIA6, PSME3,
NUP160, SLC9A2, TBL1X, PLPP6, METTL9, PSMD1, MACROH2A1, ELOF1, COA7, RTCA, MCM6, ABCE1, SPDEF, NUS1, UTP20, NADK, IQANK1, DHX15, API5, DPM2, WWP1, DHODH, PHAF1, PYCR3, OXSM,
PRIM1, ACSL3, STEAP1, ANAPC13, NPM3, ARFIP2, SNU13, ABCB6, PDXK, PIGY, LIMCH1, ZNF274, THRB, GNAI3, HAX1, SORT1, TIMM10, CLSPN, ATAD2, SMYD5, DCAF6, GSR, NGLY1, EIF3B, CYTH1,
SLC25A32, PDE3A, TRIM28, GTPBP3, KEAP1, TAF8, SNRPB, PCNX4, RANBP1, MANF, HMGXB3, RPL32, PEA15, PROC, SNF8, LENG9, LONRF1, FAM107B, CENPX, SHCBP1, MAOA, TTF2, MRPS18B, GMPPB, E2F7,
HSPA9, CPT1A, PHKB, CNOT6, ZBTB10, EMC3, SYNGR2, POC1A, NCOA1, KLKB1, SLC36A1, NUP155, E2F2, NSDHL, TMED3, MDC1, H2AX, SLC25A37, STAMBP, NAGLU, UBXN8, BCAS2, MLPH, DHCR24, SLC25A33,
SBDS, PRAG1, TIMM10B, ELP2, MSH3, BCAR3, MVK, INTS10, OXCT1, JPT2, TES, AP3M1, CENPN, DSC3, DNAJA3, SLC27A4, MFN1, BNIP2, HM13, VPS37B, TRIB3, ISOC2, DHRS7, HOMER1, TMEM201,
CWC22, RPL18, KPNA1, ZNG1A, TMTC2, PKMYT1, OMA1, OR5B12, IMPDH2, PYM1, ATP6V0D1, CEBPD, TCF19, PSMA5, TMEM100, PA2G4, XRCC6, TUT7, SLC26A3, PSMC5, SUMF2, SCAP, ATP1A4, SEC11C, PLIN4,
TMEFF2, COQ8A, EXOSC2, RRM2, LAMC1, CDC45, F5, DNM1L, ACTL6A, ELL2, AK4, ZNF677, NEDD4L, MEA1, GUCD1, BTBD9, RDH13, CYB5A, PLEKHB2, LYPLAL1, NOX5, CDC25A, PSMD3, TJP1, MT2A,
FAM110B, MSH6, ABCC4, SLC26A2, TMED5, URM1, PRRG4, KRT19, PUF60, PERP, DLX1, GLRX2, PDAP1, NNT, CNDP2, CDYL2, EIF2B2, UBE2M, COA4, PITPNA, CDCA3, SLIRP, CUL4A, GTPBP4, SLC2A1,
ISCA1, MRPL40, TMEM87B, TIMM17A, GLIPR2, CLPB, BTBD6, TACC1, DUSP2, GMNN, FASTKD5, CENPU, SLC25A15, DUS3L, SHLD2, SFXN1, TBK1, CCDC141, RFC5, ELF2, PLA2G4E, MSTO1, USP1, ADH1C, SLC39A1,
LRRFIP2, APEH, MTMR9, RPL26, PARVA, CCT3, PRDX5, EPS15, TXNDC11, LAMA1, MRPS33, TMPRSS2, DHFR, ALDH4A1, SMAGP, COPB1, ZC3H15, ANP32B, LIN7B, RAI1, CCDC125, ZNF37A, CHCHD4, RPS15, BLVRB,
KCTD9, GNL2, APMAP, SORD, TMEM120B, YARS2, DENND1A, PSMB2, TOMM40, SOAT2, LDLR, ATP5PB, DUS1L, RHOA, CORO1B, LRP3, TMED10, MAK16, ARID3A, ZNF85, ABCA13, UBE2J1, UAP1, CMC2, LSM3,
MMAA, RHOU, GLO1, GRIN3A, GHRHR, MAP2K4, VMP1, FEN1, MMP1, GPR158, SGK3, MED8, JOSD1, WDR55, TRMT112, MLLT1, TMPO, CDCA4, TAF13, MGST1, SFXN5, NIFK, IL22RA1, RNF114, ADGRL4,
GGCT, TSC22D1, RNPEPL1, PPP1CB, GNB4, ALG1, MCTP2, PPP2CA, U2AF1, DUSP4, CKMT1A, LIN9, PHB2, PCBP1, PSMA6, HUS1, HOMER2, SLC25A21, WDHD1, VPS33A, SF3A3, GNL3, PURB, POTEF, TTC4,
DSG2, IGF1R, HSPD1, UBE2G1, C1orf210, LRPPRC, PDCD2, MRPS15, C6orf120, SPPL2A, GTF3C6, PMM2, POLR1B, NUP62, ZNF511, MPC2, SRP19, WSB2, GINS1, PI4K2B, PES1, NOLC1, SRSF6, RPL14, HYOU1,
SRBD1, NSMAF, DNAJC11, P4HB, GFM1, TDG, PSMD13, PER1, MTRFR, DUSP3, ECSIT, DNAJC10, UTP15, RPP25L, THAP12, CRNKL1, FAF2, KIF22, YES1, CUL4B, CALU, TOX4, POLR1F, PSMD8, DNAJC1,
KMT5A, ZIK1, TALDO1, NPLOC4, NUP88, ARPC3, EIF3J, BAX, ARSG, PPIL1, PDE9A, GGA2, DDX10, NOSTRIN, SLC2A10, LRRC58, IFRD2, SHQ1, SLC7A1, TPT1, EDEM2, GOLGA3, SUPV3L1, UTP4, TMED7,
RARB, ALDH6A1, EIF2S1, EFNA5, FAM114A2, ADI1, RPL38, SLBP, EHF, IVD, EIF3K, ASRGL1, TP53RK, S1PR3, PSMB6, MLH1, APOD, ETF1, ATG101, SLC35B1, METTL13, SSR1, LMNB1, RRP15, HSPE1,
MRTO4, GTF2H3, BYSL, GTF3A, LLPH, NDUFC1, SH3GL1, PGRMC1, HIGD1A, CTDSP1, SRXN1, NECTIN1, GYS1, SEC14L2, ZCCHC2, SUPT16H, ADAMTS1, GORASP2, PPFIBP2, C1orf116, TMEM97, CADM2, UTP3, SNRNP40, RUNDC1,
PIGM, PRMT6, GFOD2, B2M, MARS2, PARL, YME1L1, TXNL4B, ANP32A, KLF5, HERPUD1, RPF2, STEEP1, GRPEL1, GTF2H1, COPZ1, FITM2, CFAP70, ARCN1, S100A11, SPATA13, EIF3C, ATP6V1C1, TAC4, PDSS1,
ELP3, PCYT2, FZD5, LYAR, PCNX2, BANF1, COX5A, AKAP5, WDR1, ATOSA, H2BC11, DPH2, NDUFS7, TXNRD1, POLR3E, EXOSC8, TMEM109, PLCXD1, MGME1, AGTRAP, TIMM44, NUBP2, TUBA3D, TAF9, RRM1,
GMEB1, PLPP1, FSBP, TMEM164, UCHL3, SHROOM3, MRPL17, MCM5, ALKBH8, MAP9, TRIM35, MED16, HAUS2, MAZ, MORC4, MPHOSPH9, SFXN2, SEC61G, DNAJC5, NACA, FBXO25, CYP51A1, CCT6A, SLC41A1, SMAD9,
PEX10, ERGIC1, DUT, PSME4, OGG1, ZNF480, ALG9, RUVBL1, CREB3L4, RNF152, TENM1, GNA12, TRIM27, SEMA4A, PABPC4, WARS1, RPS17, PACS1, PDE7B, DOCK5, PSMA1, SLC43A1, CD320, NOP56, SIPA1L2,
SNRPD2, SLC7A11, KDELR2, UBQLN4, WWTR1, TRMT61A, TRAF1, PSMD6, MUSK, DNMT1, S100P, TMED9, AKR1A1, MPDU1, MRPL24, YWHAQ, ALG5, SLC38A4, AEN, ARHGAP6, NANS, ELOA, TRIM36, MEIS1, CDK4,
SEC22C, GLE1, TMEM50A, NDC80, GPT2, ELOVL5, PIGW, REEP4, SARS1, RFK, SEC24D, ZNF143, RAD51C, PPFIBP1, TRAF3, NPDC1, FA2H, SMIM13, THOP1, MRPL1, PAK1IP1, SMCHD1, RPN1, GLYATL1, DTL,
VDAC1, PTCRA, NGDN, IPO4, HGH1, MYBL2, ARF4, NDUFB10, DNAJC3, DLG5, KRT73, SUV39H2, SSU72, MRPL51, RRP1B, NCLN, MTA2, UBC, SIGMAR1, LAD1, RUSC1, MOCS3, BUB3, PSAT1, OTUD6B,
LAMTOR1, MAF, TWIST1, DDR2, PTPRJ, DRC4, ZDHHC9, URB1, NUDT19, MLXIPL, NME1, ID1, PPP2R1A, G3BP1, SLC25A16, BAIAP2, USP14, FNIP2, ERP29, ATG4D, BDH1, ALDH1A3, WDR46, DCTN5, CYB5D1,
CEP20, YTHDF1, PDCD4, EIF4A3, KLK4, RBM12, GSPT1, GCNT1, RAD51D, GCLM, LRIG1, RYBP, FBXO38, NOC2L, PTDSS1, BCCIP, MBOAT2, ARFGEF3, TCTA, LIMD1, FXYD3, DDI2, EIF3E, SARM1, RUNX2,
PNLIP, CPSF7, TOP3A, STAT3, ATMIN, TNFAIP8, HNRNPH2, OSBPL5, MRPS35, DOCK8, EIF4A1, SSR3, SEC61A1, ZFYVE16, H1-2, ZNF544, LMNB2, RRP9, CSGALNACT1, NUP153, NOP16, FYRD1, TAF5L, SLC7A8, BAG1,
SMG5, AKAP13, MTMR1, ACTG1, MPHOSPH10, HSD17B10, NUTF2, RPS23, GCAT, CHAMP1, CSDE1, ADAM9, RBM8A, NNMT, PACSIN2, ANAPC1, CEBPZ, SLC38A3, ARTN, MTHFD2, CAB39L, KRT18, KCNN2, INPP4B, STK17B,
POLR1A, PDCL3, SLC39A14, ASF1B, FKBP5, VKORC1L1, INTS5, TSEN15, EIF3I, SIRT1, SLC39A7, RBFA, PTPN18, METAP2, COPRS, MFN2, KLF15, PCDH1, ALPK2, GOLT1A, RPL36AL, ABCB10, TRUB2, EIF2AK2, YRDC,
SLC71A2, RASSF3, WDR5, FAM151B, PMEPA1, SLC20A1, PSMD11, SLC35A4, TMEM33, EIF4H, NPR2, METAP1, NAP1L4, SSR2, DFFA, SF1, HRAS, XRCC2, DGKK, ERRFI1, SEM1, PCDHB16, ILKAP, ANKEF1, SLC39A3,
YIF1A, RINT1, PCTP, TACC3, JPT1, ELK4, KTN1, LYRM7, WWC1, ABCC1, H3-3B, GORASP1, ACLY, ADM2, ATP5MC2, SHMT2, PTPRM, COPG1, TOMM6, FAM174B, F2RL1, ATP6V0E2, ORC6, RFC2, MTARC1,
CTPS1, PRPS1L1, NUBPL, NSRP1, QTRT2, CS, CNBP, IPO5, PAXX, CDK6, ATAD3A, IMPDH1, PUS3, PARN, KLK2, ADRB2, ZW10, CENPL, GLMP, NFE2L2, NUP93, ZDHHC5, C1orf122, H2BC21, ZNF614,
HNRNPAB, NOP14, VWF, PCNA, ZNF726, NCAPD3, IARS1, PIR, PHF8, ESRP2, PDIA5, UCHL5, DHX9, MAPK6, PSMB7, TAGLN2, G6PC3, TEX261, TFRC, EFTUD2, RSL1D1, DDTL, MTFP1, ASAH1, ICMT,
RTRAF, TOMM22

Study: GSE130246
